Organism: Homo sapiens
Source: Enrichr library LINCS L1000 Chem Pert
Set type: genes differentially expressed after treatment with a drug or compound
Resource: https://clue.io/

Up-regulated or higher (111):
ABCA5 ABCA6 ABCC6 ABCC8 ABHD2 ACTL7A ADCYAP1 AGRN AHNAK ALDOB AP1S1 APBA1 ARFGAP1 ARHGEF2 ARID1A ARIH1 ATG12 ATP6V0C BBS4 BCKDHB BCL7C BGN BMP10 BTN3A3 C1orf116
C1orf35 C1orf54 C6orf62 CCND2 CD209 CDV3 CDX1 CENPF CFH CHRNA4 CHST3 CLDN15 CLIC4 COCH COL19A1 COLQ COQ8A CTF1 CTRB2 CX3CR1 CYP51A1 DCAF4 DCT DDR1 DGCR8
DHRS12 DMWD DNASE2 EBNA1BP2 EI24 EPOR ERAP1 FGF5 GAPDH GCAT GH2 H2BC4 HADHB HCG4B HEMK1 HIF1A HOMER2 HOXA11 IKBKB IL16 INKA2 IREB2 ITIH4 ITPR3 KCNK15
KIF5C KRT84 KYAT3 MEST MGRN1 MPC2 MPIG6B NALF2 NFIB NFIL3 NPHS1 NR0B2 NUDT21 ODR4 OR1D2 OXSR1 P4HA2 PATJ PIGB POU3F2 PRKAR1A PRKAR1B RAD50 RASA1 RRN3
SLC14A2 SLC25A46 SPTAN1 STK10 SZRD1 TAF1A TAOK2 TFCP2 TNPO2 TRPM3 UTP25

Down-regulated or lower (135):
- ABCB9 (ATP binding cassette subfamily B member 9)
- ABCD3 (ATP binding cassette subfamily D member 3)
- ABCE1 (ATP binding cassette subfamily E member 1)
- ABL1 (ABL proto-oncogene 1, non-receptor tyrosine kinase)
- ACO2 (aconitase 2)
- ADGRE3 (adhesion G protein-coupled receptor E3)
- AKT1 (AKT serine/threonine kinase 1)
- AMBRA1 (autophagy and beclin 1 regulator 1)
- AMD1 (adenosylmethionine decarboxylase 1)
- ANGEL2 (angel homolog 2)
- APOBEC3G (apolipoprotein B mRNA editing enzyme catalytic subunit 3G)
- APOC4 (apolipoprotein C4)
- APPBP2 (amyloid beta precursor protein binding protein 2)
- ARHGAP12 (Rho GTPase activating protein 12)
- ARHGAP28 (Rho GTPase activating protein 28)
- ARHGDIA (Rho GDP dissociation inhibitor alpha)
- ARL1 (ARF like GTPase 1)
- ATN1 (atrophin 1)
- ATP6V1D (ATPase H+ transporting V1 subunit D)
- BATF (basic leucine zipper ATF-like transcription factor)
- BAZ2A (bromodomain adjacent to zinc finger domain 2A)
- BCL6 (BCL6 transcription repressor)
- BFSP1 (beaded filament structural protein 1)
- CA12 (carbonic anhydrase 12)
- CACYBP (calcyclin binding protein)
- CADM4 (cell adhesion molecule 4)
- CALM1 (calmodulin 1)
- CALR (calreticulin)
- CASC3 (CASC3 exon junction complex subunit)
- CASP3 (caspase 3)
- CASQ2 (calsequestrin 2)
- CBFA2T2 (CBFA2/RUNX1 partner transcriptional co-repressor 2)
- CBLB (Cbl proto-oncogene B)
- CCNC (cyclin C)
- CD84 (CD84 molecule)
- CDC16 (cell division cycle 16)
- CDC42 (cell division cycle 42)
- CDK10 (cyclin dependent kinase 10)
- CDK2 (cyclin dependent kinase 2)
- CDKN2D (cyclin dependent kinase inhibitor 2D)
- CELF2 (CUGBP Elav-like family member 2)
- CENPC (centromere protein C)
- CENPN (centromere protein N)
- CFAP45 (cilia and flagella associated protein 45)
- CHML (CHM like Rab escort protein)
- CHRDL1 (chordin like 1)
- CIZ1 (CDKN1A interacting zinc finger protein 1)
- CLCN7 (Cl-/H+ antiporter 7)
- CLPX (caseinolytic mitochondrial matrix peptidase chaperone subunit X)
- CLTA (clathrin light chain A)
- CLTCL1 (clathrin heavy chain like 1)
- COL10A1 (collagen type X alpha 1 chain)
- COL16A1 (collagen type XVI alpha 1 chain)
- COL8A1 (collagen type VIII alpha 1 chain)
- COPS2 (COP9 signalosome subunit 2)
- CORO1A (coronin 1A)
- CPD (carboxypeptidase D)
- CPLANE1 (ciliogenesis and planar polarity effector complex subunit 1)
- CRISP3 (cysteine rich secretory protein 3)
- CRK (CRK proto-oncogene, adaptor protein)
- CRY2 (cryptochrome circadian regulator 2)
- CRYBB1 (crystallin beta B1)
- CYP1A1 (cytochrome P450 family 1 subfamily A member 1)
- CYP3A4 (cytochrome P450 family 3 subfamily A member 4)
- DBR1 (debranching RNA lariats 1)
- DBT (dihydrolipoamide branched chain transacylase E2)
- DCAF11 (DDB1 and CUL4 associated factor 11)
- DHRS2 (dehydrogenase/reductase 2)
- DICER1 (dicer 1, ribonuclease III)
- DLGAP1 (DLG associated protein 1)
- DLGAP4 (DLG associated protein 4)
- DNAJC1 (DnaJ heat shock protein family (Hsp40) member C1)
- DNAJC9 (DnaJ heat shock protein family (Hsp40) member C9)
- DOCK5 (dedicator of cytokinesis 5)
- DOCK6 (dedicator of cytokinesis 6)
- EML3 (EMAP like 3)
- EP400 (E1A binding protein p400)
- EPAS1 (endothelial PAS domain protein 1)
- ERGIC3 (ERGIC and golgi 3)
- ETHE1 (ETHE1 persulfide dioxygenase)
- FAM182B (family with sequence similarity 182 member B)
- FAXDC2 (fatty acid hydroxylase domain containing 2)
- FLJ11292
- G6PC2 (glucose-6-phosphatase catalytic subunit 2)
- GABRG2 (gamma-aminobutyric acid type A receptor subunit gamma2)
- GABRR2 (gamma-aminobutyric acid type A receptor subunit rho2)
- GAPDH (glyceraldehyde-3-phosphate dehydrogenase)
- GID8 (GID complex subunit 8 homolog)
- GMNN (geminin DNA replication inhibitor)
- GNAS (GNAS complex locus)
- GNB5 (G protein subunit beta 5)
- HACD3 (3-hydroxyacyl-CoA dehydratase 3)
- HFE (homeostatic iron regulator)
- HHLA1 (HHLA1 neighbor of OC90)
- HINT1 (histidine triad nucleotide binding protein 1)
- HUS1 (HUS1 checkpoint clamp component)
- IDH2 (isocitrate dehydrogenase (NADP(+)) 2)
- IGHM (immunoglobulin heavy constant mu)
- ITM2B (integral membrane protein 2B)
- KIF18B (kinesin family member 18B)
- KIFBP (kinesin family binding protein)
- LAMB4 (laminin subunit beta 4)
- LMF2 (lipase maturation factor 2)
- LRTM1 (leucine rich repeat transmembrane protein 1)
- MAPKAPK5-AS1 (MAPKAPK5 antisense RNA 1)
- MOG (myelin oligodendrocyte glycoprotein)
- NAXD (NAD(P)HX dehydratase)
- NOTCH1 (notch receptor 1)
- NTRK2 (neurotrophic receptor tyrosine kinase 2)
- OSER1 (oxidative stress responsive serine rich 1)
- PCLAF (PCNA clamp associated factor)
- PDLIM1 (PDZ and LIM domain 1)
- PGRMC1 (progesterone receptor membrane component 1)
- PIP4K2B (phosphatidylinositol-5-phosphate 4-kinase type 2 beta)
- PLEKHH3 (pleckstrin homology, MyTH4 and FERM domain containing H3)
- POP4 (POP4 ribonuclease P/MRP subunit)
- POU2F1 (POU class 2 homeobox 1)
- PPP1R13B (protein phosphatase 1 regulatory subunit 13B)
- PTGER4 (prostaglandin E receptor 4)
- PUF60 (poly(U) binding splicing factor 60)
- RADX (RPA1 related single stranded DNA binding protein, X-linked)
- RBM15B (RNA binding motif protein 15B)
- RBM8A (RNA binding motif protein 8A)
- RPL39L (ribosomal protein L39 like)
- RRP8 (ribosomal RNA processing 8)
- SATB1 (SATB homeobox 1)
- SCAND1 (SCAN domain containing 1)
- SEC61A2 (SEC61 translocon subunit alpha 2)
- SLCO5A1 (solute carrier organic anion transporter family member 5A1)
- SMYD3 (SET and MYND domain containing 3)
- SUB1 (SUB1 regulator of transcription)
- TGFBR2 (transforming growth factor beta receptor 2)
- TMEM258 (transmembrane protein 258)
- TRAM2 (translocation associated membrane protein 2)
- WDR83OS (WD repeat domain 83 opposite strand)

Gene set: CPC017 NPC 24H-cycloheximide-10.0
